Organism: Homo sapiens
Source: Harmonizome dataset LINCS L1000 CMAP Signatures of Differentially Expressed Genes for Small Molecules
Set type: small molecule perturbation
Association: gene-small molecule associations by differential expression of gene following small molecule perturbation
Measurement: gene expression by L1000 assay

Increased expression (24):
MT1M EHF THAP11 FOXO1 LMO2 MAP7 GDF15 OLFM4 ADO SMC1A GFOD1 TFF1 SELL DTX4 LY75 BHLHE41 KRT19 TGM2 1060P11.3 PROM1 DDIT4 XIST LXN FABP4

Decreased expression (35):
- KRT23 (keratin 23)
- CCN1 (cellular communication network factor 1)
- STAB1 (stabilin 1)
- GULP1 (GULP PTB domain containing engulfment adaptor 1)
- ASPH (aspartate beta-hydroxylase)
- CREB1 (cAMP responsive element binding protein 1)
- DDX3Y (DEAD-box helicase 3 Y-linked)
- KDM5D (lysine demethylase 5D)
- STC2 (stanniocalcin 2)
- TSPAN7 (tetraspanin 7)
- MATN2 (matrilin 2)
- TUBB2A (tubulin beta 2A class IIa)
- SORBS2 (sorbin and SH3 domain containing 2)
- EFEMP1 (EGF-like fibulin extracellular matrix protein 1)
- CAV2 (caveolin 2)
- AMOTL2 (angiomotin like 2)
- ATP1B1 (ATPase Na+/K+ transporting subunit beta 1)
- SPP1 (secreted phosphoprotein 1)
- ENPP2 (ectonucleotide pyrophosphatase/phosphodiesterase 2)
- ADRB2 (adrenoceptor beta 2)
- EDN1 (endothelin 1)
- PDLIM1 (PDZ and LIM domain 1)
- CLEC3B (C-type lectin domain family 3 member B)
- PGAM1 (phosphoglycerate mutase 1)
- S100A2 (S100 calcium binding protein A2)
- FGG (fibrinogen gamma chain)
- TNC (tenascin C)
- SLIT2 (slit guidance ligand 2)
- SERPINB2 (serpin family B member 2)
- COL3A1 (collagen type III alpha 1 chain)
- EMP1 (epithelial membrane protein 1)
- F13A1 (coagulation factor XIII A chain)
- CAPN2 (calpain 2)
- NRIP1 (nuclear receptor interacting protein 1)
- DEFB1 (defensin beta 1)

Gene list: BRD-K93788137_PF-431396_HS578T_3_h_0.04_um
